# CRCGN012_HEPG2_24H:A06

Organism: Homo sapiens
Source: Harmonizome dataset Carcinogenome Chemical Perturbation Carcinogenicity Signatures
Set type: small molecule perturbation
Association: gene-small molecule perturbation associations by differential expression of gene following small molecule perturbation
Measurement: gene expression by L1000 assay

DMSO perturbation at 24 h in HEPG2 (Carcinogenome)

Increased expression (39):
SNAP25 STK10 PPP1R13B P4HA2 P4HTM VGLL4 NT5DC2 PLS1 MYLK HERC6 HOXA10 CHEK2 RELB CSK GSTZ1 DNAJB2 LOC122526780 SMARCD2 ZNF318 RRAGA NFATC4 MEST COG2 ATP11B CPSF4
IKBKE DYNLT3 PIH1D1 CCDC86 MLLT11 GATA3 E2F5 PCBD1 CHMP6 ICAM1 GPATCH8 N4BP3 WDR41 PLOD3

Decreased expression (31):
- SCAND1 (SCAN domain containing 1)
- SLC35F2 (solute carrier family 35 member F2)
- TLCD3A (TLC domain containing 3A)
- IARS2 (isoleucyl-tRNA synthetase 2, mitochondrial)
- PCNA (proliferating cell nuclear antigen)
- CAB39 (calcium binding protein 39)
- LDHD (lactate dehydrogenase D)
- ZW10 (zw10 kinetochore protein)
- ITFG1 (integrin alpha FG-GAP repeat containing 1)
- TARBP1 (tRNA guanosine 2 -O-methyltransferase TARBP1)
- ADI1 (acireductone dioxygenase 1)
- MAPK13 (mitogen-activated protein kinase 13)
- HMGCS1 (3-hydroxy-3-methylglutaryl-CoA synthase 1)
- CRYZ (crystallin zeta)
- EGF (epidermal growth factor)
- NGRN (neugrin, neurite outgrowth associated)
- DNAJA3 (DnaJ heat shock protein family (Hsp40) member A3)
- TOMM34 (translocase of outer mitochondrial membrane 34)
- CDC20 (cell division cycle 20)
- LSM6 (LSM6 homolog, U6 small nuclear RNA and mRNA degradation associated)
- CGRRF1 (cell growth regulator with ring finger domain 1)
- EBNA1BP2 (EBNA1 binding protein 2)
- REEP5 (receptor accessory protein 5)
- VDAC1 (voltage dependent anion channel 1)
- PHKG2 (phosphorylase kinase catalytic subunit gamma 2)
- MTFR1 (mitochondrial fission regulator 1)
- IGF2BP2 (insulin like growth factor 2 mRNA binding protein 2)
- SNX11 (sorting nexin 11)
- GOLT1B (golgi transport 1B)
- DNM1L (dynamin 1L)
- BCAR3 (BCAR3 adaptor protein, NSP family member)
